Organism: Homo sapiens
Source: Enrichr library LINCS L1000 Chem Pert
Set type: genes differentially expressed after treatment with a drug or compound
Resource: https://clue.io/

Up-regulated or higher (25):
- ABHD2 (abhydrolase domain containing 2, acylglycerol lipase)
- AMPD1 (adenosine monophosphate deaminase 1)
- ARHGAP28 (Rho GTPase activating protein 28)
- AURKA (aurora kinase A)
- BZW1 (basic leucine zipper and W2 domains 1)
- CA12 (carbonic anhydrase 12)
- CA5BP1 (carbonic anhydrase 5B pseudogene 1)
- CACNG4 (calcium voltage-gated channel auxiliary subunit gamma 4)
- CLTA (clathrin light chain A)
- CNDP2 (carnosine dipeptidase 2)
- DIMT1 (DIM1 rRNA methyltransferase and ribosome maturation factor)
- DPP4 (dipeptidyl peptidase 4)
- EPS8L1 (EPS8 signaling adaptor L1)
- FAXDC2 (fatty acid hydroxylase domain containing 2)
- GABRA6 (gamma-aminobutyric acid type A receptor subunit alpha6)
- GOLGA1 (golgin A1)
- HADHA (hydroxyacyl-CoA dehydrogenase trifunctional multienzyme complex subunit alpha)
- HLA-DMA (major histocompatibility complex, class II, DM alpha)
- KIR3DL1 (killer cell immunoglobulin like receptor, three Ig domains and long cytoplasmic tail 1)
- NPC2 (NPC intracellular cholesterol transporter 2)
- NPM1 (nucleophosmin 1)
- NRG1 (neuregulin 1)
- PTPRC (protein tyrosine phosphatase receptor type C)
- STUM (stum, mechanosensory transduction mediator homolog)
- ZXDB (zinc finger X-linked duplicated B)

Down-regulated or lower (16):
ACSBG1, AP2B1, CAMSAP2, CASP6, CHRNA4, COG7, COL4A1, GAR1, IL1B, LINC00574, PCM1, PIGB, PTPRJ, TRIB1, WASHC4, WNT7A

Gene list: CPC008 VCAP 6H-BRD-K58853583-10.0
